Organism: Mus musculus
Source: Enrichr library HDSigDB Mouse 2021
Set type: gene signatures collected for Huntington's disease research
Resource: https://www.hdinhd.org/

Genes (888):
Abat, Abcb4, Abi3bp, Ablim2, Abra, Ace, Ache, Ackr2, Acsl6, Acta1, Actc1, Actn2, Actn3, Acvr1b, Adam33, Adamts14, Adamts16, Adamts5, Adamtsl4, Adcy2, Adcy7, Adgrd1, Adgre1, Aebp1, Agbl1,
Agpat4, Agt, Aif1l, Ak1, Akap6, Aldh1a2, Aldh1a3, Aldh1a7, Alox5, Alox5ap, Alpk2, Alpk3, Amot, Ampd1, Ang6, Ank1, Ank3, Ankrd2, Ankrd23, Ankrd33b, Ano5, Anpep, Antxr1, Anxa1, Aoah,
Apaf1, Apobec2, Apod, Apold1, Aqp4, Arap1, Arhgap15, Arhgap20, Arhgap44, Arhgap45, Arhgef10l, Armcx4, Arpp21, Arrb2, Arsg, Art1, Art5, Asb10, Asb11, Asb14, Asb15, Asb16, Asb18, Asb2, Asb4,
Asb5, Atcay, Atf3, Atp13a5, Atp1b1, Atp1b4, Atp2a1, Atp2b3, Atp6v0e2, Atp8b1, Axl, B3galt1, B4galt6, Bdh1, Bdh2, Best1, Best3, Bex1, Bicc1, Bin1, Bmp1, Bst1, Btk, C1qa, C1qb,
C1qc, C1qtnf1, C1qtnf6, C2, C4b, C6, Cachd1, Cacna1e, Cacna1s, Cacna2d1, Cacnb1, Cacng1, Cacng6, Cadm3, Calml4, Camk1d, Camk2a, Camk2g, Cand2, Cap2, Capn3, Capn5, Casp1, Casq1, Casq2,
Casr, Cass4, Castor2, Catsper4, Cav3, Cavin4, Ccdc136, Ccdc146, Ccl11, Ccl24, Ccl8, Ccn3, Ccn5, Ccno, Cd109, Cd163, Cd248, Cd276, Cd300a, Cd300lb, Cd300ld4, Cd33, Cd34, Cd37, Cd55,
Cd74, Cd83, Cd9, Cdc14a, Cdh11, Cdh15, Cercam, Cfb, Cfhr4, Cfp, Chodl, Chp2, Chrd, Chrdl1, Chrna1, Chrna10, Chrnd, Chrne, Chst1, Cilp, Cimap1d, Cited4, Ckm, Ckmt2, Clcn1,
Clec12a, Clec3b, Clec7a, Clip4, Clmp, Clu, Cma1, Cmtm3, Cmtm7, Cmya5, Cnksr1, Cnnm4, Cnr1, Cnrip1, Cntfr, Cobl, Col14a1, Col16a1, Col1a1, Col1a2, Col3a1, Col5a1, Col5a2, Colec12, Colq,
Cox6a2, Cpa3, Cpne2, Cpxm1, Cpxm2, Crhr2, Cryab, Csf1, Csf1r, Csf3r, Cst6, Ctnna3, Ctsc, Ctsh, Ctsk, Ctsl, Ctxn3, Cxcl13, Cxcl3, Cxcr2, Cybb, Cyfip2, Cyp11a1, Cyp7b1, Cysltr1,
Cyth4, Dab2, Dach2, Dact1, Dapp1, Dbn1, Dclk1, Dcn, Dct, Ddit4l, Dennd4b, Des, Dhrs7c, Dkk2, Dkk3, Dmkn, Dnajb5, Dnajc12, Dnajc27, Dnase1l1, Dnm1, Dock11, Dok5, Dpp4, Dpt,
Dpysl3, Dse, Dtna, Duox1, Duoxa1, Dusp10, Dusp13, Dync2li1, Dzip1, E2f3, Ecm1, Eda2r, Eef1a2, Eepd1, Efcab6, Efemp2, Efhd1, Egf, Egfr, Egr2, Ehd4, Ehhadh, Emb, Emilin2, Emx2,
Emx2os, Eno3, Enpp1, Entpd2, Epdr1, Esm1, Etv4, Evc, Evc2, Evi2a, Exph5, Extl1, Eya1, Eya4, F13a1, F5, Fam131a, Fam131b, Fam171b, Fam174b, Fam78a, Fbln1, Fbln2, Fbln7, Fbn1,
Fbxo40, Fcer1a, Fcgr2b, Ffar2, Fgf13, Fgf7, Fgfbp1, Fhl2, Fitm1, Fkbp10, Flnc, Flrt2, Fn1, Fndc1, Fndc4, Folr2, Fosb, Frem2, Frmd4b, Frmd7, Fsd1l, Fstl1, Fxyd2, Fxyd6, Fzd10,
Fzd3, Fzd9, Gabra3, Gadd45a, Gadl1, Galnt17, Gas7, Gdap1, Gem, Gfpt2, Glb1l2, Gmfg, Golm2, Got2, Gpc1, Gpc3, Gpc6, Gpsm2, Gpt2, Grem2, Grn, Gxylt2, Hacd4, Has1, Has2,
Hdac9, Hexb, Hhatl, Hivep3, Hjv, Hmgn2, Homer2, Hoxd9, Hpse, Hrc, Hrh1, Hs3st5, Hspb2, Hspb6, Hspb7, Icam1, Ifitm1, Ifngr2, Igdcc4, Igfbp4, Igfbp6, Igfn1, Igsf1, Il10ra, Il12a,
Il13ra1, Il18, Il1b, Il1r2, Il1rap, Il1rl1, Il1rl2, Il33, Ildr2, Ing2, Inpp5j, Ip6k3, Ipmk, Irf5, Irx5, Islr, Islr2, Itga11, Itga5, Itga9, Itgam, Itgb1bp2, Itgb3, Itgb6, Itgbl1,
Itm2a, Jchain, Jph1, Jph2, Jpt1, Jsrp1, Kbtbd12, Kcna7, Kcnc1, Kcnc4, Kcne4, Kcnh4, Kcnj12, Kcnj2, Kcnma1, Kcnn3, Kif3c, Kif5c, Klf11, Klhl13, Klhl23, Klhl30, Klhl31, Klhl33, Klhl34,
Klhl38, Kmo, Krtdap, Ktn1, Ky, Lamc2, Larp6, Lbp, Ldb3, Lepr, Lgi2, Lhfpl2, Lif, Lima1, Lingo3, Lmcd1, Lmod1, Lmod2, Lmod3, Lnpk, Loxl2, Loxl4, Lpar1, Lrp2bp, Lrp4,
Lrrc14b, Lrrc17, Lrrc2, Lrrc20, Lrrc25, Lrrc30, Lrrc38, Lrrc74b, Lrrfip1, Lrrn1, Lrrn4cl, Lrtm2, Lsmem1, Lsp1, Ltbp1, Lum, Lxn, Ly86, Lyve1, Maf, Map3k14, Marcksl1, Mb, Mb21d2, Mboat1,
Mdga1, Mef2c, Meis3, Mettl21c, Mfap4, Mfap5, Mgl2, Miat, Mlf1, Mlip, Mllt11, Mmp14, Mmp2, Mmp27, Mmp3, Mmp9, Mn1, Mrc1, Mrgprb3, Mrln, Ms4a7, Mstn, Mxra8, Myadml2, Mybpc1,
Mybpc2, Myf5, Myf6, Myh1, Myh13, Myh15, Myh2, Myh3, Myh4, Myh6, Myh7, Myh7b, Myh8, Myl1, Myl10, Myl2, Myl3, Mylk2, Mylk4, Mymk, Myo18b, Myoc, Myod1, Myof, Myog,
Myom1, Myom2, Myom3, Myot, Myoz1, Myoz2, Myoz3, Mypn, Mzb1, Naaa, Nab2, Nbl1, Ncf1, Ndrg4, Neb, Neu2, Neurl3, Nexn, Nfam1, Nfatc2, Nhsl1, Nipal2, Nmrk2, Nnt, Nos1,
Nova1, Nox4, Npl, Nqo1, Nr1h4, Nrap, Nuak1, Nucb2, Oaf, Oat, Obscn, Ogn, Olfml2b, Olfml3, Opcml, P2rx7, P2ry6, P4hb, Pacsin3, Padi2, Padi4, Pak1, Pam, Pamr1, Parp8,
Pax3, Pax7, Pcolce2, Pcp4l1, Pde4dip, Pdgfra, Pdlim3, Pdlim7, Pdpn, Pf4, Pfkfb4, Pfkm, Pfn2, Pgam2, Pgpep1l, Pheta2, Phf24, Phka1, Phkg1, Pi15, Pi16, Pitx2, Pkia, Pknox2, Pla1a,
Pla2g4a, Pla2g4e, Plaat1, Plac8, Plagl1, Plat, Plau, Plcd4, Plcl2, Pld4, Plekho2, Plk3, Plpp7, Pnck, Podxl2, Popdc1, Popdc3, Ppp1r12b, Ppp1r14c, Ppp1r27, Ppp1r3a, Ppp2r2b, Ppp2r3a, Prkab2, Prkag3,
Prkar2a, Prkcb, Prkcq, Prkg1, Prkg2, Procr, Prokr1, Prr29, Prr33, Prrx1, Prss23, Prxl2b, Psd3, Pstpip2, Ptgfr, Ptgis, Ptgs2, Ptp4a3, Ptpn3, Ptprf, Ptprj, Ptpro, Ptx3, Pvalb, Pxylp1,
Pygm, Qpct, Rab11fip5, Rab27b, Rab32, Rab3il1, Rab44, Ramp1, Rapgefl1, Rasgef1a, Rasgrp4, Rassf5, Rbfox1, Rbm24, Rcan2, Rcn3, Reep1, Relt, Retn, Rgs10, Rgs18, Riiad1, Rilpl1, Rmi2, Rnase4,
Rnasel, Rnf157, Rpl3l, Rps6ka2, Rragd, Rtl3, Rtl6, Rtn2, Ryr1, S100a8, S100a9, S1pr2, Sash3, Sbk2, Sbk3, Sbsn, Scara3, Scara5, Scin, Scn1b, Scn2a, Scn4a, Scn4b, Scube2, Sdk1,
Sec14l5, Sel1l3, Selp, Sema3c, Sema3d, Sema3e, Sema4d, Sema6c, Serinc2, Serpinb8, Serpinf1, Serping1, Setd7, Sfrp1, Sfrp2, Sfrp4, Sfxn3, Sgca, Sgcg, Sgms2, Sgpp1, Sh3bgr, Sh3bp1, Sh3bp2, Sh3rf2,
Shc2, Shisa2, Shisa4, Siglecl2, Sirpa, Six4, Slc16a12, Slc16a3, Slc25a12, Slc25a25, Slc2a13, Slc35f5, Slc38a3, Slc38a4, Slc41a3, Slc44a2, Slc45a3, Slc6a4, Slc8a1, Slc8a3, Slc9a2, Slc9a7, Slc9a9, Slco2a1, Slco3a1,
Slco5a1, Sln, Smarca1, Smco1, Smpd3, Smpx, Smtnl1, Smyd1, Snai3, Sobp, Socs3, Socs7, Speg, Spon2, Spsb4, Src, Srgap3, Srl, Srpk3, Srpx, Ssc5d, St3gal2, St8sia5, Stab2, Stac2,
Stac3, Stc2, Steap2, Ston2, Susd1, Svil, Syce2, Syk, Sync, Synpo, Synpo2, Synpo2l, Sypl2, Sytl2, Tacc2, Tbx15, Tbx4, Tbxas1, Tcap, Tcea3, Tceal5, Tceal7, Tec, Tecrl, Tenm3,
Tfcp2l1, Tgfb2, Tgfbi, Thbs1, Thbs2, Thbs3, Thbs4, Thpo, Thy1, Ticam2, Tifa, Timp2, Tlr2, Tlr8, Tmeff1, Tmeff2, Tmem100, Tmem117, Tmem132c, Tmem171, Tmem176a, Tmem176b, Tmem182, Tmem233, Tmem38a,
Tmem52, Tmem64, Tmem82, Tmod1, Tmod4, Tmprss2, Tnfaip2, Tnfaip6, Tnfaip8l2, Tnfrsf11b, Tnfrsf19, Tnik, Tnk1, Tnnc1, Tnnc2, Tnni1, Tnni2, Tnnt1, Tnnt3, Togaram2, Tpm1, Tpm2, Tpm3, Tpsb2, Trdn,
Trhde, Trim35, Trim54, Trim55, Trim63, Trim7, Trim72, Tshr, Tspan8, Ttc9, Ttn, Tuba4a, Twf2, Txlnb, Txndc5, Tyrobp, Uap1l1, Ubtd2, Ugdh, Usp13, Vcan, Vgll2, Vgll3, Vill, Vit,
Vwa7, Wfdc1, Wfikkn2, Wnk2, Wnt10b, Wnt2, Wnt4, Wnt9a, Wsb1, Xirp1, Xirp2, Xpnpep2, Yipf7

Set: Down-regulated Genes In Brown Adipose Tissue Of HD Q175 Mice PMID26900923
Study: PMID:26900923
